Set: LJP007 HCC515 24H-everolimus-0.12
Species: Homo sapiens
Database: Enrichr library LINCS L1000 Chem Pert
Set type: genes differentially expressed after treatment with a drug or compound
Resource: https://clue.io/

Up-regulated or higher (40):
SNAP25, KRT7, MARCHF6, SPOCK1, MMP9, WFDC2, SNHG32, KRT17, IGLL3P, SLC7A11, IL1R1, CCDC92, BASP1, YTHDF1, FAM171A1, S100P, BHLHE41, TSC22D3, PIK3IP1, KLHL21, WNT5A, SYT1, ID1, CYP1B1, CRISP3,
RTN1, CP, BHMT2, RPS4Y1, PIK3R1, CLDN10, PLAAT4, AKR1B1, CHI3L1, FN1, ZNF274, DUSP1, EYA2, CDK14, CFB

Down-regulated or lower (34):
CFD, CTSH, DDIT4, DERA, DKK1, EDNRB, EPHA3, FABP5, FABP7, FGFR2, HILPDA, HPGD, IL13RA2, KLK5, LRRN3, LYST, MAGEA3, MATN2, NR1H2, PDLIM1, PHLDA1, PPIC, PRAME, PSD3, RFC2,
RGS2, RPS11, RUBCNL, S100A10, SFTPB, SFTPC, SLCO4A1, UGCG, VPS28
